# LCK

Organism: Homo sapiens
Source: Harmonizome dataset LINCS L1000 CMAP CRISPR Knockout Consensus Signatures
Set type: gene perturbation
Association: gene-gene associations by differential expression of gene A following perturbation of gene B
Measurement: gene expression by L1000 assay

LCK proto-oncogene, Src family tyrosine kinase. This gene is a member of the Src family of protein tyrosine kinases (PTKs). The encoded protein is a key signaling molecule in the selection and maturation of developing T-cells. It contains N-terminal sites for myristylation and palmitylation, a PTK domain, and SH2 and SH3 domains which are involved in mediating protein-protein interactions with phosphotyrosine-containing and proline-rich motifs, respectively. The protein localizes to the plasma membrane and pericentrosomal vesicles, and binds to cell surface receptors, including CD4 and CD8, and other signaling molecules. Multiple alternatively spliced variants, encoding the same protein, have been described. [provided by RefSeq, Jul 2008] (NCBI Entrez Gene Database, 3932)

Increased expression (250):
IFI27, THBS2, MX1, XIC, CXCL14, DEFB1, GNAS, RGCC, MUC16, LCP1, SPON1, DOK5, TUBB2A, EIF2S3, XPO7, CRABP2, THBS1, IFIT1, CFI, MSLN, SPRED2, STAT3, ANXA1, SCGB2A1, LAMP3,
MFAP5, TUBB2B, EMX2, CLIC5, IFI6, CD200, QPRT, OXA1L, MEN1, KLF6, OXTR, DDX21, ISG15, DAXX, PDZD2, CYP4B1, NOLC1, AZIN1, MYO1B, AQP3, MXRA5, DDX11, PAPSS2, GLDC, ITM2C,
PELI1, IFI44L, LAMP5, OGDHL, HSP90AA1, KCTD12, ESR1, IFI16, SLC39A8, NPIPB3, PNMA2, TNFRSF10B, MPDZ, RBMS1, SPARC, GRB7, CFB, HSPA1A, CSRP2, ZMAT3, LMO2, SGCE, IFIT3, HSPB1, FCGBP,
RAP1B, HSPD1, EDN3, MYH10, HEY1, TSPAN3, RAPGEF5, BPHL, PLAT, PNMA8A, ASAP2, PLPPR4, TRIM22, RUNX1, NPR1, IFI44, RFTN1, KLK10, NT5E, IL6ST, MVP, BCAT1, LMCD1, ZNF423, FGF1,
PLLP, OAS2, ATP6V1B1, CA2, MT2A, SERPINA5, OGFOD1, MT1E, DRAM1, LRRFIP1, ZYX, CXADR, MCL1, MT1F, TFAP2C, TWIST1, GAB2, C5AR1, PODXL, ASPN, EMP2, CRELD2, MGLL, BTG3, CLDN10,
SCG5, UBR5, MECOM, CHST15, SP100, GALNT6, NCALD, CXCL12, CYP27B1, ANPEP, PCOLCE, PIPOX, FMO1, MT1X, GRAMD2B, ZFHX4, NPM1, PEG3, CRABP1, PXDN, EIF5, UBXN7, KLK7, PABPC4, SYBU,
TPBG, HMGA1, CFAP20, STK10, LCN2, ZNF512B, FKBP5, OAT, BAMBI, CD93, TGIF2, PNPLA3, CSPG5, MT1HL1, SPRY4, KLK8, FAIM, MAB21L2, GUSBP3, ADD3, FEZ1, PPP2R2B, ADAM10, CDH6, IL17RB,
GABPB1, RNPS1, WWC1, UQCRB, ZNF706, GREM1, TCF7, COL3A1, CRK, ABCG2, HYAL1, SEMA5A, ITSN1, PMAIP1, MX2, TNFAIP3, BFAR, ATP6V1C1, RSL1D1, HTRA1, AHCY, UMOD, MATN2, MBD1, AQP1,
HOMER1, TOX, ZNF281, ZW10, SORL1, CCT2, KCNJ15, LARP1, KRT14, ALDH5A1, ATP6V1H, IGF2BP2, FOLR1, IQCK, SP110, HOXB2, ASS1, EPRS1, FZD3, BCL3, TOMM20, GPR137B, CDH2, PSMB8, SORBS3,
IFT38, DNAJA1, GTF2H2B, PCSK1N, AKIRIN1, ARFGEF1, IL1R1, SYT17, KLF9, TMT1A, PDLIM2, EBNA1BP2, OSMR, IFIH1, RASSF2, RNASET2, TIMP3, IL10RB, RBM39, RAB21, EMP1, IFITM1, ATIC, LAMB1, CCDC102B

Decreased expression (249):
CHAC1, RPS4Y1, GNA11, TPSAB1, MAP7, AGR2, CXCL9, LTF, IDO1, TMEM158, ACTC1, DES, NTS, P3H2, CKM, ACTA1, ZBTB18, EIF1AY, AKR1B10, MAP3K5, HPGD, KDM5D, EREG, ASNS, GPX2,
AKR1C3, PAN2, RXRA, CXCL13, MLPH, TFF3, SRC, CHKB, GZMA, ITGAE, NBL1, TTN, PLA2G2A, CD8A, PCP4, MB, PDLIM5, ALDH3A1, ADO, ACP3, ALDH1A1, ID1, ATP8A1, SLC6A8, CLGN,
AKR7A2, CXCL11, NEFH, MTCL1, CPA3, BNIP3, CSGALNACT1, RERE, APOBEC3B, NDRG1, MYL2, CST3, KLK2, SERPINE2, MYBPC1, MAD2L1, GZMB, AZGP1, FIS1, AKAP7, GRIA2, TNNC1, CDC20, NPY, CST7,
GZMK, SPINT2, TNNC2, RPA3, PHACTR2, MYL1, MIOS, MALL, UBE2M, GZMH, LMNB2, EFHD2, HBD, PCNA, FBXO11, BMP4, TPD52L1, MYH2, MYOT, CAMKK2, TST, VEGFC, KCNMB1, TFF1, CKS2,
GSTT1, NKG7, COCH, CITED2, PGD, PRKCZ, KCNK3, CLIC3, TECR, PRF1, DLK1, ZNF518A, NKX3-1, HSPB7, TMEM165, CA9, TNNI2, AKR7A3, CSRP3, SMTN, SFN, GALNT3, XCL1, ADRB2, TMEM106C,
GCLC, GALE, CD2, TGFB1, MYBPC2, SORBS2, RABAC1, CCL5, MAGED1, TGM3, LMOD1, CXCL5, GATA2, PNKP, LGR4, CDK8, GCNT1, DPM3, MGST2, CRCT1, CHIC2, GPX3, LYZ, LDB3, RANBP1,
OLFM4, APOBEC3G, RAD23B, TMPRSS2, G6PD, OGFOD3, CDK19, SKIC2, COQ8A, SLCO4A1, XYLT1, ABCC3, PYGB, ENO3, TFF2, SRD5A1, MET, VCAM1, ATP2A1, KDELR2, CLU, TOP2A, PPA2, PYGM, SKIC3,
APMAP, FBLN1, CD9, CRTAM, GLB1L2, BTBD3, CENPU, NOTCH2, STMN1, CYP11A1, EPHX2, BAD, TMEM106B, PDK4, ACADVL, CPB1, CTNNBIP1, TAF15, ALOX12, SUN2, CDS1, BIRC5, NEK2, CHI3L1, TAX1BP3,
SLN, CWH43, NR0B1, NAV3, HDC, GPR18, CDC34, CEACAM1, STAT4, DUSP5, NPM3, CD151, PTPN22, EIF4G3, KLHL41, SLC37A4, HMGCS2, CSRP1, NUDCD3, TBX3, ALDH3A2, WTAP, RTN3, CYB5A, TSPAN13,
UBE2S, CKMT2, SPEN, CNN1, LBR, NADK, ACSL1, ENPP2, GALNT7, CCDC92, TMED3, ALDH2, CDKN1C, IKBKE, HSPG2, JCHAIN, RRAGA, MYL11, GSAP, PACSIN2, FOXA1, ITPR1, KLK3, ABCB6

Link: https://ncbi.nlm.nih.gov/gene/3932
